Silenced gene: UQCC1
Species: Homo sapiens
Database: CM4AI KOLF21J CRISPRi Gene Perturbation Atlas, Harmonizome

Up-regulated genes (277):
GJB3, HSPE1, ZNF616, NAGK, NWD1, POLG, ITGB1BP1, ITGB4, TRIM42, FAM221B, TUBA3D, ST18, TMEM238L, ANK1, SLC38A8, HIGD2B, ABCA9, CCNI2, FOSL2, H4C12, ELAVL4, CLDN34, SH2D7, ARL5C, GRAP2,
GGCT, FGD2, DRC7, DDX28, OVOL3, CA7, P2RX6, ANKRD49, IGLL1, MPL, FAM181B, COL20A1, PRTN3, OR4M2, DGKI, TMIGD3, TMPRSS12, ACRBP, ADH1A, EGFL6, KCNG1, CTRB1, ZBTB45, GSG1, ZNF766,
CEBPE, CCM2, LGALS7B, LRRC46, FAM76A, PDE3A, LRRC24, PGR, STMN4, EDEM1, HSPG2, TBC1D3L, TRIM72, GRIN3B, ADAMDEC1, GYPE, FAM186B, SLC4A3, THBD, DRD2, ADAM12, SAAL1, TEKT1, SCEL, CX3CR1,
PRM1, ERC2, NDUFS4, KIAA1217, MAPK4, SLC6A3, KY, DCST2, MRPL52, MLANA, PTCHD4, LRRC43, ANKRD42, ARHGEF6, CCDC27, MYH13, OR10A4, CD164L2, CORIN, KLF4, WASHC2A, RHOJ, CHI3L2, FAM167A, RNF148,
GC, PTP4A1, P2RY2, GREM1, TEAD1, PCBD2, MPP4, CYP2E1, TACSTD2, RLN2, RPS20, MAEL, TCTN1, TBX22, CCDC42, TCAIM, CELA2A, LTB, SASH1, SMIM23, RGS4, PRDM12, RHOXF2B, CSMD3, HTRA3,
ANKRD2, SCPPPQ1, SLC6A20, DPYSL5, MYF5, VWC2L, ALDH7A1, GRIN3A, FAT3, CFAP97D1, TBX6, NUTM2B, KMT2C, DEFB134, DDC, TNFSF15, KLB, FOXN1, S100Z, HCRT, OR6B1, RAB39B, MAS1, UBXN10, PLPPR2,
CRH, SYN3, ARMC1, ZNF596, PRPH, TMEM191B, PTPN7, DMBX1, TESPA1, ITGAL, ASMT, ZCCHC14, HLA-DMB, PRND, GPR17, CLEC2A, GK3, IQCF1, SPHKAP, CDCP2, RNF19A, TFIP11, TNRC6A, TRADD, FAM78B,
PKD2L1, TTC21A, OR5H14, RBMS1, TAF4, RNF222, GNG8, TAF1L, HAS1, FGR, TSPAN19, AMN, UQCC4, CLPSL2, ABCA4, PCOLCE, ASB5, PRDM5, NCR3, OR10A2, CAPN8, ZC2HC1B, ERN2, TBATA, PRR23A,
CACNG1, FAM25A, TENM3, CCDC184, ZDHHC17, PLEKHG7, SHE, CC2D1B, CDC42SE1, CD101, GMEB2, MRPL53, SEPTIN12, LGALS2, ERV3-1-ZNF117, LRCOL1, SHISA8, TMEM150B, LIPH, PCDHAC2, WDR72, CNDP1, HEXB, ODAPH, OR9H1,
COL4A5, PGC, SAXO4, C22orf15, WDFY4, ATP10B, KAZN, GNA13, DDX43, ADRA2A, BATF, CIMAP1C, MUC17, XIRP1, ZSWIM4, CCDC92, MYOCOS, ADIPOQ, CCDC192, FNDC9, ANKRD36C, CLASRP, BDKRB2, ACTA2, TMT1B,
PLXDC2, TAC4, PCDH9, AIPL1, NPTN, TMPRSS9, UQCRC1, KLRF2, PEPD, SLC16A9, EFCAB3, CPB1, SFTPB, RAD51AP2, CXCL16, FASTKD1, FAM228A, IRAG2, GPR62, NRN1, PDYN, HLX, ATP1A4, KCNS1, GARIN1A,
DCAF8L2, THAP10
